# CPC006 SW948 6H-chaetocin-0.08

Organism: Homo sapiens
Source: Enrichr library LINCS L1000 Chem Pert
Set type: genes differentially expressed after treatment with a drug or compound
Resource: https://clue.io/

Up-regulated or higher (66):
- TCERG1 (transcription elongation regulator 1)
- TMEM267 (transmembrane protein 267)
- IPO9 (importin 9)
- PRPF18 (pre-mRNA processing factor 18)
- MEST (mesoderm specific transcript)
- ERLIN1 (ER lipid raft associated 1)
- CD40 (CD40 molecule)
- DICER1 (dicer 1, ribonuclease III)
- CASP6 (caspase 6)
- NTRK2 (neurotrophic receptor tyrosine kinase 2)
- RTN3 (reticulon 3)
- HSPA13 (heat shock protein family A (Hsp70) member 13)
- ETAA1 (ETAA1 activator of ATR kinase)
- INHBE (inhibin subunit beta E)
- ANKRD12 (ankyrin repeat domain 12)
- SNHG20 (small nucleolar RNA host gene 20)
- NREP (neuronal regeneration related protein)
- CD81 (CD81 molecule)
- CCND2 (cyclin D2)
- CDC45 (cell division cycle 45)
- PPIA (peptidylprolyl isomerase A)
- RSU1 (Ras suppressor protein 1)
- IL6ST (interleukin 6 cytokine family signal transducer)
- KDM4A (lysine demethylase 4A)
- AHCYL2 (adenosylhomocysteinase like 2)
- IL17RC (interleukin 17 receptor C)
- PPFIBP2 (PPFIB scaffold protein 2)
- ALDOB (aldolase, fructose-bisphosphate B)
- MAGOHB (mago homolog B, exon junction complex subunit)
- NCK1 (NCK adaptor protein 1)
- MELK (maternal embryonic leucine zipper kinase)
- PTK2B (protein tyrosine kinase 2 beta)
- IL27RA (interleukin 27 receptor subunit alpha)
- DTL (denticleless E3 ubiquitin protein ligase adapter)
- ANK2 (ankyrin 2)
- CEP97 (centrosomal protein 97)
- HSP90B1 (heat shock protein 90 beta family member 1)
- ADRA1A (adrenoceptor alpha 1A)
- PDE4A (phosphodiesterase 4A)
- POLD4 (DNA polymerase delta 4, accessory subunit)
- KCNJ12 (potassium inwardly rectifying channel subfamily J member 12)
- BAZ2A (bromodomain adjacent to zinc finger domain 2A)
- CDHR1 (cadherin related family member 1)
- AGO2 (argonaute RISC catalytic component 2)
- CFH (complement factor H)
- FN1 (fibronectin 1)
- KPNA6 (karyopherin subunit alpha 6)
- ITCH (itchy E3 ubiquitin protein ligase)
- ALDH1A3 (aldehyde dehydrogenase 1 family member A3)
- KCNK7 (potassium two pore domain channel subfamily K member 7)
- NRXN2 (neurexin 2)
- ADCYAP1 (adenylate cyclase activating polypeptide 1)
- CD4 (CD4 molecule)
- COCH (cochlin)
- SYNGR3 (synaptogyrin 3)
- INVS (inversin)
- RNF34 (ring finger protein 34)
- TCF20 (transcription factor 20)
- PSG3 (pregnancy specific beta-1-glycoprotein 3)
- CAPN11 (calpain 11)
- TAF1A (TATA-box binding protein associated factor, RNA polymerase I subunit A)
- DDX28 (DEAD-box helicase 28)
- ERGIC3 (ERGIC and golgi 3)
- MYO1F (myosin IF)
- GCAT (glycine C-acetyltransferase)
- IL16 (interleukin 16)

Down-regulated or lower (38):
ABCF3, ADM, ADRB3, ADSL, AGPAT1, AP3S2, APOC2, ASAP3, ATP6V0A2, BEND5, BIRC3, BLK, BTBD3, CA7, CACNB1, CD164, CEACAM5, CEP57, CHKA, CHRNG, CNTNAP1, COBLL1, DDR2, DRAM1, DYNLL1,
EPO, EYA2, GSTZ1, HFE, ICAM3, IKBKE, IQGAP1, NIPSNAP1, OXA1L, PRKACA, SMNDC1, STK10, VAT1
